Set: KCTD2
Species: Homo sapiens
Database: Harmonizome dataset CM4AI KOLF21J CRISPRi Gene Perturbation Atlas
Description: potassium channel tetramerization domain containing 2.  (NCBI Entrez Gene Database, 23510)
Set type: gene perturbation
Association: gene-gene perturbation associations by differential expression of gene A following perturbation of gene B
Measurement: gene expression by RNA-seq

Increased expression (245):
NRN1, CD1D, NANOS3, DNASE1L2, ADRB2, CELA3B, PKP1, TM4SF1, HORMAD2, CASP4, AZGP1, SLC15A4, CELF6, CELF3, NTRK1, TMPRSS11E, PLEKHG7, ZNF285, OR11H4, FGF21, SLC6A2, SACK1A, GPR55, MPEG1, BSND,
FETUB, C6orf58, ASPA, TPPP, OIT3, ITIH2, EVPL, GPAT2, IL18R1, SPAG6, ALDH8A1, LHX1, BTBD18, TWIST1, ETV7, OVCH1, NRROS, LRRC10B, TMEM217, CRIP1, ANKK1, PLK5, CCDC38, NPIPA7, CRYGB,
MPZ, TMC8, GRM6, CIROZ, STING1, IRAG2, GPR35, GPR33, PNLIPRP2, RD3, ABCC11, SPMAP1, SAG, OR51M1, OSTN, ANGPTL8, CCN3, SPATA31H1, CIMIP4, FAM240C, CSP2, SPMIP3, SMIM43, MYMK, CFAP299,
STPG3, KASH5, NSG2, PRDM6, ACE2, PCDHGC3, PDE1B, TFEC, CACNA1S, ULBP3, CKM, MAG, AKR1D1, NXPE2, CCDC17, CAPN14, ACTL8, HSPB6, TBX5, ABCB11, ASIC4, LRRC72, PLB1, CNTFR, CELA2A,
CCR3, EXOC3L1, CDK5R2, MYOC, MYOT, ISM2, SNX31, ZNF366, MBOAT4, NTF4, STAB1, TEX12, ZNF843, SPATA9, SAMD9, SPEF1, NAP1L5, GLRB, SCNN1D, DLX3, PRRX1, EPX, PSORS1C2, PCDHGB1, TTC16,
CD244, CDH10, CDH15, C22orf42, TRADD, PRR23A, CALHM3, CDHR5, C11orf96, CAPZA3, CLDN34, DYDC1, CNTF, BRDT, KCNK9, NPPA, FUT3, CD28, FBXO15, ZPBP, PATE2, OR52N1, OR10G3, ZPLD1, TAS2R43,
FXYD3, TRAF3IP3, GPRC5A, RAB7B, CFH, GGN, IL17B, GALNT9, ICAM4, C10orf105, SLC28A1, PGR, APOL6, HSD11B1, ART1, CHAD, POU4F1, DDI1, SLC36A3, CD80, ZBED6, PRAP1, PIK3R6, CNR2, CDH24,
SHISA4, ATG3, AP3B2, EMP3, TRIM32, MGST3, ZEB1, OLFML2A, PCNX1, ZNF486, TULP2, OR2H2, MFNG, GNAZ, PYDC1, GPR63, DTX1, H2AC25, MANEA, LINC02610, KLF11, ERGIC3, ZNF189, HS3ST1, HMGB2,
NDUFV3, CD53, CYP3A4, STARD3NL, NDE1, IGSF22, SLC12A8, DPH6, ALDH1L1, CCDC142, SNCB, VAMP5, NUP43, DIS3L, NUP155, ARLN, SEC16A, ZFP3, SNAPC4, ETS1, LRATD1, FAM8A1, PRR12, DSE, ZNF490,
UBE2F, JMJD6, UVRAG, RNF217, PTPRT, CCDC3, AK5, COL9A3, UQCR11, MGA, SLC9A5, NOVA1, ADCY5, PI4K2B, MIA3, ANKZF1, AGAP5, PDLIM2, ASTE1, POMT1

Decreased expression (111):
- TMEM196 (transmembrane protein 196)
- TNS4 (tensin 4)
- DPPA3 (developmental pluripotency associated 3)
- CD300A (CD300a molecule)
- RGPD6 (RANBP2 like and GRIP domain containing 6)
- RCN3 (reticulocalbin 3)
- RBP2 (retinol binding protein 2)
- IFI27 (interferon alpha inducible protein 27)
- IRX3 (iroquois homeobox 3)
- NELL1 (neural EGFL like 1)
- CPM (carboxypeptidase M)
- NGB (neuroglobin)
- TRPV2 (transient receptor potential cation channel subfamily V member 2)
- SLC39A5 (solute carrier family 39 member 5)
- ZBTB42 (zinc finger and BTB domain containing 42)
- PRR4 (proline rich 4)
- HLA-DRA (major histocompatibility complex, class II, DR alpha)
- ARHGAP9 (Rho GTPase activating protein 9)
- CCDC13 (coiled-coil domain containing 13)
- HBA2 (hemoglobin subunit alpha 2)
- NBPF14 (NBPF member 14)
- STKLD1 (serine/threonine kinase like domain containing 1)
- JOSD2 (Josephin domain containing 2)
- FAM167B (family with sequence similarity 167 member B)
- PON1 (paraoxonase 1)
- SERPINE1 (serpin family E member 1)
- TFAP2E (transcription factor AP-2 epsilon)
- DCLK3 (doublecortin like kinase 3)
- SERPINI2 (serpin family I member 2)
- PLCL1 (phospholipase C like 1 (inactive))
- CPXM1 (carboxypeptidase X, M14 family member 1)
- MAP10 (microtubule associated protein 10)
- LRRN4 (leucine rich repeat neuronal 4)
- ZCCHC18 (zinc finger CCHC-type containing 18)
- FRAT1 (FRAT regulator of Wnt signaling pathway 1)
- PRM1 (protamine 1)
- NFIX (nuclear factor I X)
- SRRM5 (serine/arginine repetitive matrix 5)
- ZNF703 (zinc finger protein 703)
- ACSS1 (acyl-CoA synthetase short chain family member 1)
- SNRNP70 (small nuclear ribonucleoprotein U1 subunit 70)
- CCDC9 (coiled-coil domain containing 9)
- GUCA1A (guanylate cyclase activator 1A)
- ELF3 (E74 like ETS transcription factor 3)
- SIT1 (signaling threshold regulating transmembrane adaptor 1)
- NPW (neuropeptide W)
- ROGDI (rogdi atypical leucine zipper)
- NRSN2 (neurensin 2)
- PLD1 (phospholipase D1)
- PPARG (peroxisome proliferator activated receptor gamma)
- NT5C3A (5'-nucleotidase, cytosolic IIIA)
- TUBB4A (tubulin beta 4A class IVa)
- NDUFV1 (NADH:ubiquinone oxidoreductase core subunit V1)
- GP1BA (glycoprotein Ib platelet subunit alpha)
- GPHA2 (glycoprotein hormone subunit alpha 2)
- FBXO48 (F-box protein 48)
- AFG3L2 (AFG3 like matrix AAA peptidase subunit 2)
- DDOST (dolichyl-diphosphooligosaccharide--protein glycosyltransferase non-catalytic subunit)
- CAPRIN2 (caprin family member 2)
- MXRA8 (matrix remodeling associated 8)
- SLC37A4 (solute carrier family 37 member 4)
- RPRML (reprimo like)
- CHD7 (chromodomain helicase DNA binding protein 7)
- UBE4A (ubiquitination factor E4A)
- COX11 (cytochrome c oxidase copper chaperone COX11)
- ATP2A1 (ATPase sarcoplasmic/endoplasmic reticulum Ca2+ transporting 1)
- MAP3K6 (mitogen-activated protein kinase kinase kinase 6)
- FAM78A (family with sequence similarity 78 member A)
- DUSP2 (dual specificity phosphatase 2)
- LRRC66 (leucine rich repeat containing 66)
- RNASE4 (ribonuclease A family member 4)
- SNCG (synuclein gamma)
- SLC25A39 (solute carrier family 25 member 39)
- SOCS4 (suppressor of cytokine signaling 4)
- SERINC2 (serine incorporator 2)
- GDF5 (growth differentiation factor 5)
- ZNF599 (zinc finger protein 599)
- ATP5PD (ATP synthase peripheral stalk subunit d)
- POP7 (POP7 ribonuclease P/MRP subunit)
- ZNF687 (zinc finger protein 687)
- HSPA12A (heat shock protein family A (Hsp70) member 12A)
- SMIM10 (small integral membrane protein 10)
- EFHC2 (EF-hand domain containing 2)
- APIP (APAF1 interacting protein)
- EIF4E2 (eukaryotic translation initiation factor 4E family member 2)
- MLLT3 (MLLT3 super elongation complex subunit)
- COMMD4 (COMM domain containing 4)
- VPS8 (VPS8 subunit of CORVET complex)
- PYY (peptide YY)
- LENG1 (leukocyte receptor cluster member 1)
- RAB32 (RAB32, member RAS oncogene family)
- DUSP16 (dual specificity phosphatase 16)
- SORL1 (sortilin related receptor 1)
- DDX60L (DExD/H-box 60 like)
- AGFG2 (ArfGAP with FG repeats 2)
- TSHR (thyroid stimulating hormone receptor)
- DNAL1 (dynein axonemal light chain 1)
- YIPF6 (Yip1 domain family member 6)
- BEND3 (BEN domain containing 3)
- SPDYE21 (speedy/RINGO cell cycle regulator family member E21)
- DDI2 (DDI proteasomal shuttling factor 2)
- THAP11 (THAP domain containing 11)
- C19orf12 (chromosome 19 open reading frame 12)
- MACIR (macrophage immunometabolism regulator)
- ZNF276 (zinc finger protein 276)
- NANOS1 (nanos C2HC-type zinc finger 1)
- MICA (MHC class I polypeptide-related sequence A)
- SRR (serine racemase)
- PUM3 (pumilio RNA binding family member 3)
- MRPL4 (mitochondrial ribosomal protein L4)
- SELENOV (selenoprotein V)
